CPC015 ASC 24H-trichostatin a-10.0
Homo sapiens, Enrichr library LINCS L1000 Chem Pert

Set type: genes differentially expressed after treatment with a drug or compound
Resource: https://clue.io/

Up-regulated or higher (142):
- ACAT2 (acetyl-CoA acetyltransferase 2)
- ACOT9 (acyl-CoA thioesterase 9)
- ACOX1 (acyl-CoA oxidase 1)
- ADRA1A (adrenoceptor alpha 1A)
- AGPAT1 (1-acylglycerol-3-phosphate O-acyltransferase 1)
- AHNAK (AHNAK nucleoprotein)
- AK2 (adenylate kinase 2)
- AKT1 (AKT serine/threonine kinase 1)
- ALDH3A1 (aldehyde dehydrogenase 3 family member A1)
- ALMS1 (ALMS1 centrosome and basal body associated protein)
- ANGPTL2 (angiopoietin like 2)
- ANXA9 (annexin A9)
- APBB2 (amyloid beta precursor protein binding family B member 2)
- APMAP (adipocyte plasma membrane associated protein)
- APOA1 (apolipoprotein A1)
- APOE (apolipoprotein E)
- AQP1 (aquaporin 1 (Colton blood group))
- ARHGAP11A (Rho GTPase activating protein 11A)
- ARHGAP33 (Rho GTPase activating protein 33)
- ARHGAP35 (Rho GTPase activating protein 35)
- ARID1A (AT-rich interaction domain 1A)
- ARID5B (AT-rich interaction domain 5B)
- ARL4C (ARF like GTPase 4C)
- ARNT (aryl hydrocarbon receptor nuclear translocator)
- ARRB2 (arrestin beta 2)
- ASS1 (argininosuccinate synthase 1)
- ATP5MJ (ATP synthase membrane subunit j)
- ATP6V0A2 (ATPase H+ transporting V0 subunit a2)
- ATXN10 (ataxin 10)
- ATXN2L (ataxin 2 like)
- BABAM2 (BRISC and BRCA1 A complex member 2)
- BAP1 (BRCA1 associated deubiquitinase 1)
- BCL7C (BAF chromatin remodeling complex subunit BCL7C)
- BEST2 (bestrophin 2)
- BFSP2 (beaded filament structural protein 2)
- BICD2 (BICD cargo adaptor 2)
- BNC2 (basonuclin zinc finger protein 2)
- C1QA (complement C1q A chain)
- C1QB (complement C1q B chain)
- CA9 (carbonic anhydrase 9)
- CACNA1D (calcium voltage-gated channel subunit alpha1 D)
- CACNA1I (calcium voltage-gated channel subunit alpha1 I)
- CALM1 (calmodulin 1)
- CAMK2B (calcium/calmodulin dependent protein kinase II beta)
- CARMIL1 (capping protein regulator and myosin 1 linker 1)
- CASKIN2 (CASK interacting protein 2)
- CCND2 (cyclin D2)
- CDC14B (cell division cycle 14B)
- CDC25A (cell division cycle 25A)
- CDK1 (cyclin dependent kinase 1)
- CDKN2D (cyclin dependent kinase inhibitor 2D)
- CEP104 (centrosomal protein 104)
- CHERP (calcium homeostasis endoplasmic reticulum protein)
- CHIC2 (cysteine rich hydrophobic domain 2)
- CLDN7 (claudin 7)
- CLN5 (CLN5 lysosomal BMP synthase)
- CMPK1 (cytidine/uridine monophosphate kinase 1)
- COL1A1 (collagen type I alpha 1 chain)
- CPNE3 (copine 3)
- CREBL2 (cAMP responsive element binding protein like 2)
- CTBP1 (C-terminal binding protein 1)
- CTNNA1 (catenin alpha 1)
- DAG1 (dystroglycan 1)
- DDX27 (DEAD-box helicase 27)
- DDX42 (DEAD-box helicase 42)
- DKK3 (dickkopf Wnt signaling pathway inhibitor 3)
- DNAH3 (dynein axonemal heavy chain 3)
- DNAH6 (dynein axonemal heavy chain 6)
- DUSP1 (dual specificity phosphatase 1)
- EMC7 (ER membrane protein complex subunit 7)
- EN1 (engrailed homeobox 1)
- ENPP1 (ectonucleotide pyrophosphatase/phosphodiesterase 1)
- EPHA3 (EPH receptor A3)
- EPS8L1 (EPS8 signaling adaptor L1)
- FAS (Fas cell surface death receptor)
- FMO2 (flavin containing dimethylaniline monoxygenase 2)
- FOXC2 (forkhead box C2)
- FOXN3 (forkhead box N3)
- FZR1 (fizzy and cell division cycle 20 related 1)
- GALR2 (galanin receptor 2)
- GAR1 (GAR1 ribonucleoprotein)
- GHR (growth hormone receptor)
- GK (glycerol kinase)
- GNAI3 (G protein subunit alpha i3)
- GNAS (GNAS complex locus)
- GOLGA1 (golgin A1)
- GP9 (glycoprotein IX platelet)
- GRK6 (G protein-coupled receptor kinase 6)
- GSC2 (goosecoid homeobox 2)
- GSTA4 (glutathione S-transferase alpha 4)
- GTF2E2 (general transcription factor IIE subunit 2)
- HERC6 (HECT and RLD domain containing E3 ubiquitin protein ligase family member 6)
- HLA-DRA (major histocompatibility complex, class II, DR alpha)
- HMBS (hydroxymethylbilane synthase)
- HMGXB4 (HMG-box containing 4)
- HMOX2 (heme oxygenase 2)
- HNRNPL (heterogeneous nuclear ribonucleoprotein L)
- HOXA11 (homeobox A11)
- HSPH1 (heat shock protein family H (Hsp110) member 1)
- IGHM (immunoglobulin heavy constant mu)
- INPP1 (inositol polyphosphate-1-phosphatase)
- IPO13 (importin 13)
- IQGAP1 (IQ motif containing GTPase activating protein 1)
- ITGA8 (integrin subunit alpha 8)
- JAK3 (Janus kinase 3)
- KIF18B (kinesin family member 18B)
- KIR3DL1 (killer cell immunoglobulin like receptor, three Ig domains and long cytoplasmic tail 1)
- KLF3 (KLF transcription factor 3)
- LAP3 (leucine aminopeptidase 3)
- LST1 (leukocyte specific transcript 1)
- MAP3K4 (mitogen-activated protein kinase kinase kinase 4)
- MELK (maternal embryonic leucine zipper kinase)
- MFF (mitochondrial fission factor)
- MIF (macrophage migration inhibitory factor)
- MINDY1 (MINDY lysine 48 deubiquitinase 1)
- NAXD (NAD(P)HX dehydratase)
- NT5DC2 (5'-nucleotidase domain containing 2)
- NUDCD3 (NudC domain containing 3)
- PHKB (phosphorylase kinase regulatory subunit beta)
- PLXND1 (plexin D1)
- PNP (purine nucleoside phosphorylase)
- PPIG (peptidylprolyl isomerase G)
- PPP1R3D (protein phosphatase 1 regulatory subunit 3D)
- PROS1 (protein S)
- PTK2B (protein tyrosine kinase 2 beta)
- PTPRF (protein tyrosine phosphatase receptor type F)
- RAB3GAP2 (RAB3 GTPase activating non-catalytic protein subunit 2)
- RELB (RELB proto-oncogene, NF-kB subunit)
- RETREG2 (reticulophagy regulator family member 2)
- SLC17A7 (solute carrier family 17 member 7)
- SLC35F6 (solute carrier family 35 member F6)
- SMC1A (structural maintenance of chromosomes 1A)
- SPAG7 (sperm associated antigen 7)
- TAF1A (TATA-box binding protein associated factor, RNA polymerase I subunit A)
- TAF7L (TATA-box binding protein associated factor 7 like)
- TCP10L3 (t-complex 10 like 3 (pseudogene))
- TEDC2 (tubulin epsilon and delta complex 2)
- TMEM230 (transmembrane protein 230)
- TNFRSF4 (TNF receptor superfamily member 4)
- TOR1A (torsin family 1 member A)
- VCAM1 (vascular cell adhesion molecule 1)
- ZNF586 (zinc finger protein 586)

Down-regulated or lower (187):
ANP32A ID4 NRF1 HUWE1 BLCAP TCF12 DICER1 ALMS1 ADSL BBS10 GLOD4 CDC14A GPR65 IL22RA1 TUBB6 ALG12 KNL1 DMAC2L PODNL1 XIST PRKAR1B MOG BICD2 RNMT MAPK9
TAF6 GNAT1 DGCR6L AMMECR1 LINC01565 TOX4 NAV2 ADRB3 MINAR1 KIFC3 IQGAP1 TPI1 TANK BCR FHL1 APOC4 GJB5 APOBEC3A EIF5B CD247 NSUN3 C1orf56 MYL9 ATMIN IGLV6-57
EPRS1 ACTR2 CFLAR OXSM SF1 NCKAP1 EPM2A JPT2 AKT3 BPHL ACVR1 PSTPIP1 CCZ1 ATRAID CPA2 UQCRC2 AMIGO2 CRTC1 FAM53B IL1A MEP1A MMP2 COA1 TBL1Y NPAS2
COX7C INF2 ASGR1 OR1A2 CHN2 NTRK2 FKBP1A LPCAT4 NPHP4 HSD17B11 TIMM17B CYTH2 CREB1 MVB12B CAPZB AASDHPPT DTNB VENTXP1 AURKA CUL5 ASAP2 ALOX5AP PMM2 CR2 IGFALS
RECK OGT BUB1 CDC14B HBS1L CD40 STAT5B CA4 ATXN3 GFAP TMEM132A HDAC6 NPR2 USP14 ABCC6 AKR1A1 PREPL PPP1CA FASTKD1 ICAM3 CNPY2 IGF2R DLEC1 KDM4A AMACR
BAD FOXG1 PTGDR BABAM2 TCF3 CYTH1 APOBEC3G CTSE ATF4 AGER MFNG APC2 EIF3M YRDC FRMPD4 DNAH9 DUSP4 H4C4 NUCB2 MFSD1 BHLHE40 ATP2A3 DYNC2LI1 ID3 LYRM1
ITCH HOXA6 ARL2BP FZD1 ANK2 ARHGAP25 GLRX5 HLA-DMA CROCCP3 BMP3 IL12A C6orf62 B4GALT1 CUL4B BOP1 BLK SLC25A46 ATXN2 ILK RITA1 ALX3 HINT1 PPAN GABPA SH3BP5
NUP133 SNHG32 DNAJC6 CYP2A7P1 DCK CXCR5 WSB1 FAM131B ING1 FOXM1 CCT8L2 CAD
